Gene list: MGS268 Murine prim myotube 12h diff v 0h diff GSE10424
Species: Mus musculus
Database: Enrichr library SysMyo Muscle Gene Sets
Study: GSE10424
Set type: genes differentially expressed in disease samples or models against controls
Resource: http://sys-myo.rhcloud.com/

Down-regulated or lower (44):
Abcb1b Arpc1b Ccnd1 Cdc6 Col18a1 Coro1c Ezh2 Fads1 Fen1 Fkbp11 Gclm H2ax Hells Id2 Itgb4 Kctd12 Kif11 Kif23 Kif4 Mad2l1 Mcm3 Mcm4 Mcm5 Ncaph Pola1
Prdx4 Prim2 Rasa1 Rcc1 Rfc5 Rpa1 Rrm2 Sdc1 Slbp Smad7 Srsf2 Tagln2 Tk1 Top2a Trip13 Tubb5 Tyms Ube2t Rad51
